CPC015 MCF7 6H-epitestosterone-10.0
Homo sapiens, Enrichr library LINCS L1000 Chem Pert

Set type: genes differentially expressed after treatment with a drug or compound
Resource: https://clue.io/

Up-regulated or higher (21):
- ALDH3A2 (aldehyde dehydrogenase 3 family member A2)
- CCND2 (cyclin D2)
- DDR2 (discoidin domain receptor tyrosine kinase 2)
- DTNA (dystrobrevin alpha)
- ESR1 (estrogen receptor 1)
- HAVCR1 (hepatitis A virus cellular receptor 1)
- IDUA (alpha-L-iduronidase)
- KIF22 (kinesin family member 22)
- LOC145678
- MEAK7 (MTOR associated protein MEAK7)
- NR2E3 (nuclear receptor subfamily 2 group E member 3)
- PGAM1 (phosphoglycerate mutase 1)
- PPP2R5B (protein phosphatase 2 regulatory subunit B'beta)
- PVALB (parvalbumin)
- RPL28 (ribosomal protein L28)
- SEC63 (SEC63 protein translocation regulator)
- TAX1BP1 (Tax1 binding protein 1)
- TMEM106C (transmembrane protein 106C)
- TPI1 (triosephosphate isomerase 1)
- WWC2 (WW and C2 domain containing 2)
- XRCC4 (X-ray repair cross complementing 4)

Down-regulated or lower (7):
- ANXA11 (annexin A11)
- C6orf47 (chromosome 6 open reading frame 47)
- CIB2 (calcium and integrin binding family member 2)
- CTTN (cortactin)
- DPT (dermatopontin)
- FGA (fibrinogen alpha chain)
- RRP1B (ribosomal RNA processing 1B)
